Set: LJP007 HT29 24H-PD-0325901-3.33
Species: Homo sapiens
Database: Enrichr library LINCS L1000 Chem Pert
Set type: genes differentially expressed after treatment with a drug or compound
Resource: https://clue.io/

Up-regulated or higher (182):
IGFBP2, PROM1, ABCG1, PIK3IP1, IDS, RBKS, PBLD, PRR15L, CBLB, HLA-C, C2CD5, MAGED2, GPR137B, UBL3, GPX3, GOLGA8A, SLC2A3, FOSL2, PXDN, HLA-DQA1, MGST3, NRIP1, SULT1C2, ERBB2, NEU1,
WASHC3, ETNK1, PIK3R1, HES1, GOLPH3L, CFB, HMOX1, AGR2, RETREG1, CAPG, SLC44A4, CEBPA, NBPF10, PIK3R3, ATP9A, CASP7, NOTCH2NLA, PSPH, UCP2, CCDC92, DDAH2, PHYH, LY75, P2RX4, AMACR,
CCNG2, QPRT, ANPEP, CITED2, AIF1, TMEM59, ALDH1A1, SQSTM1, NUPR1, SNX2, PSMB8, SOX4, LIMA1, SORBS3, RPS27L, SEMA6A, PDZK1IP1, SPATA20, BEX1, DDX17, FCGBP, SULT1A1, LCN2, PIK3C2B, MVP,
RAB13, COLEC12, HECA, CLDN3, H2AC6, H2BC5, RNF11, ACSF2, SPINT1, TNFSF13, SYT17, SEPHS2, RALGDS, TUBA1A, TXNIP, PSMB9, HLA-B, HLA-E, CERS6, NAT1, NPC2, AOC1, GPATCH8, WIPI1, IRF9,
RAB9A, METRN, FOXO3, GLRX, ABAT, NIPSNAP1, SMPDL3A, SCAND1, SELENBP1, YPEL5, SLC26A2, USP3, GLUL, TSPAN31, N4BP2L2, PLAAT4, SGK1, SELENOP, CDKN1C, GABARAP, PBXIP1, HSD17B11, ABCC5, KLHL24, CTSA,
GRN, SH3BGRL, ANKRD10, TFF3, CDH1, TNFSF10, TPP1, APPL2, PRSS8, GSDMB, OPTN, TOX, CELF2, FOXO4, BASP1, SCGB2A1, AAMDC, TLE2, CIRBP, ZNF91, ARMCX1, ERBB3, GABARAPL2, HSPB1, BTG1,
ORAI3, TMC5, CDKN2C, TSPAN6, BDH2, WFDC2, CDK19, HLA-F, PTGER4, SLC4A4, HBP1, ATG14, HOOK2, BST2, TMEM176B, GATA3, XIST, DUSP10, HEXIM1, F13A1, DAB2, MAOA, H1-2, SESN1, ARMCX3,
SLC3A1, EBI3, TMT1A, MYLIP, PFDN5, ATP6V0E1, AFF1

Down-regulated or lower (150):
ABCE1, ACP3, ADISSP, AGPAT5, AHSA1, ANXA1, ARHGDIA, ASNS, ATAD2, BCAT1, BIRC5, BOP1, BYSL, C1QBP, C7, CAV1, CBFB, CCDC86, CCNA2, CCNF, CD320, CDC20, CDC25A, CDC45, CDC6,
CDCA4, CDK1, CEACAM1, CENPU, CHEK2, CKS1B, CPE, CSE1L, CSRP1, CTNNAL1, CTPS1, CXCL9, DDX10, DDX21, DKC1, DKK1, DLC1, DPH2, DPT, DTL, DUSP5, DUSP6, EIF5A, ELOVL6, ENO1,
EPHA2, EREG, EXO1, EXOSC5, FABP5, FASN, FEN1, FGFBP1, FOSL1, FSCN1, FST, GINS2, GRWD1, GYG1, HJURP, HK1, HPRT1, HSP90AB1, HSPA8, HSPD1, IARS1, IER3, INPP1, ITGA6, ITGB5,
MAL, MALL, MAP3K5, MCM10, MCM2, MCM3, MCM4, MCM6, MCM7, MELK, MRPL3, MRPS12, MRTO4, MSH6, MTHFD2, MYBL1, MYC, NAT10, NELL2, NFIB, NME1, NOLC1, NOP16, NOP56, ODC1,
ORM1, PAICS, PHLDA1, PHLDA2, PLK1, PNO1, POLR1G, PPAT, PPIF, PRDX4, PSAT1, PSRC1, PUM3, PUS7, PYCR1, RAN, RANBP1, RFC3, RIOX2, RPS4Y1, RRM2, RRP12, RRS1, S100P, SEH1L,
SERPINE2, SLC7A1, SLC7A11, SLC7A5, SOX9, SQLE, SRM, SSRP1, STEAP3, TGFA, THBS1, TIPIN, TM4SF1, TMF1, TNFRSF12A, TRAP1, TRIP13, TWNK, TYMS, UBE2S, UCK2, UPP1, WARS1, WDR12, WDR74
